Gene set: sulpiride-1967
Species: Homo sapiens
Database: Harmonizome dataset CMAP Signatures of Differentially Expressed Genes for Small Molecules
Set type: small molecule perturbation
Association: gene-small molecule associations by differential expression of gene following small molecule perturbation
Measurement: gene expression by microarray

Increased expression (99):
- AAAS (aladin WD repeat nucleoporin)
- ACAA2 (acetyl-CoA acyltransferase 2)
- AHNAK (AHNAK nucleoprotein)
- APOC1 (apolipoprotein C1)
- ARHGEF3 (Rho guanine nucleotide exchange factor 3)
- ARHGEF7 (Rho guanine nucleotide exchange factor 7)
- ARID5A (AT-rich interaction domain 5A)
- ARPC4 (actin related protein 2/3 complex subunit 4)
- ATP9B (ATPase phospholipid transporting 9B)
- BMP7 (bone morphogenetic protein 7)
- BRF1 (BRF1 general transcription factor IIIB subunit)
- CALML4 (calmodulin like 4)
- CAPN3 (calpain 3)
- CD24 (CD24 molecule)
- CDC37 (cell division cycle 37, HSP90 cochaperone)
- CDK9 (cyclin dependent kinase 9)
- CDS2 (CDP-diacylglycerol synthase 2)
- CDV3 (CDV3 homolog)
- CETN1 (centrin 1)
- CHD1L (chromodomain helicase DNA binding protein 1 like)
- CYLD (CYLD lysine 63 deubiquitinase)
- DCUN1D4 (defective in cullin neddylation 1 domain containing 4)
- DDX31 (DEAD-box helicase 31)
- DGCR8 (DGCR8 microprocessor complex subunit)
- DIXDC1 (DIX domain containing 1)
- DNAJC16 (DnaJ heat shock protein family (Hsp40) member C16)
- DNAJC3 (DnaJ heat shock protein family (Hsp40) member C3)
- DNAJC7 (DnaJ heat shock protein family (Hsp40) member C7)
- DUSP2 (dual specificity phosphatase 2)
- DXO (decapping exoribonuclease)
- DYM (dymeclin)
- DYRK2 (dual specificity tyrosine phosphorylation regulated kinase 2)
- EFCAB11 (EF-hand calcium binding domain 11)
- EID1 (EP300 interacting inhibitor of differentiation 1)
- ELOVL6 (ELOVL fatty acid elongase 6)
- FANCF (FA complementation group F)
- FH (fumarate hydratase)
- FLI1 (Fli-1 proto-oncogene, ETS transcription factor)
- GANAB (glucosidase II alpha subunit)
- GFOD2 (Gfo/Idh/MocA-like oxidoreductase domain containing 2)
- GTF3C1 (general transcription factor IIIC subunit 1)
- HLA-E (major histocompatibility complex, class I, E)
- HP1BP3 (heterochromatin protein 1 binding protein 3)
- ITPR1 (inositol 1,4,5-trisphosphate receptor type 1)
- KCNS1 (potassium voltage-gated channel modifier subfamily S member 1)
- KYAT1 (kynurenine aminotransferase 1)
- LILRB1 (leukocyte immunoglobulin like receptor B1)
- LPP (LIM domain containing preferred translocation partner in lipoma)
- MAGT1 (magnesium transporter 1)
- MED14 (mediator complex subunit 14)
- MED7 (mediator complex subunit 7)
- METAP2 (methionyl aminopeptidase 2)
- MLLT10 (MLLT10 histone lysine methyltransferase DOT1L cofactor)
- MON1B (MON1 vesicular trafficking associated B)
- MT1F (metallothionein 1F)
- NAGPA (N-acetylglucosamine-1-phosphodiester alpha-N-acetylglucosaminidase)
- NBR1 (NBR1 autophagy cargo receptor)
- NFX1 (nuclear transcription factor, X-box binding 1)
- NR6A1 (nuclear receptor subfamily 6 group A member 1)
- OR2H2 (olfactory receptor family 2 subfamily H member 2)
- ORAI2 (ORAI calcium release-activated calcium modulator 2)
- OSGEPL1 (O-sialoglycoprotein endopeptidase like 1)
- PCDHGB5 (protocadherin gamma subfamily B, 5)
- PIK3C2B (phosphatidylinositol-4-phosphate 3-kinase catalytic subunit type 2 beta)
- PLEC (plectin)
- POLD4 (DNA polymerase delta 4, accessory subunit)
- POR (cytochrome p450 oxidoreductase)
- POT1 (protection of telomeres 1)
- PRKAA1 (protein kinase AMP-activated catalytic subunit alpha 1)
- PRKAR1A (protein kinase cAMP-dependent type I regulatory subunit alpha)
- PRKAR2A (protein kinase cAMP-dependent type II regulatory subunit alpha)
- PTP4A1 (protein tyrosine phosphatase 4A1)
- PTPA (protein phosphatase 2 phosphatase activator)
- PUS7L (pseudouridine synthase 7 like)
- RAB2A (RAB2A, member RAS oncogene family)
- RABIF (RAB interacting factor)
- RAP1GDS1 (Rap1 GTPase-GDP dissociation stimulator 1)
- RGS1 (regulator of G protein signaling 1)
- RPE (ribulose-5-phosphate-3-epimerase)
- SEC23IP (SEC23 interacting protein)
- SENP3 (SUMO specific peptidase 3)
- SHC1 (SHC adaptor protein 1)
- SIRPA (signal regulatory protein alpha)
- SLC29A3 (solute carrier family 29 member 3)
- SLC39A1 (solute carrier family 39 member 1)
- SLC52A2 (solute carrier family 52 member 2)
- SMPD2 (sphingomyelin phosphodiesterase 2)
- SUGP1 (SURP and G-patch domain containing 1)
- SYMPK (symplekin scaffold protein)
- TCAF1 (TRPM8 channel associated factor 1)
- TINF2 (TERF1 interacting nuclear factor 2)
- TMED9 (transmembrane p24 trafficking protein 9)
- TPRA1 (transmembrane protein adipocyte associated 1)
- TSR1 (TSR1 ribosome maturation factor)
- WAS (WASP actin nucleation promoting factor)
- WDR1 (WD repeat domain 1)
- WDR44 (WD repeat domain 44)
- WSB2 (WD repeat and SOCS box containing 2)
- XRCC4 (X-ray repair cross complementing 4)

Decreased expression (99):
- DUSP5 (dual specificity phosphatase 5)
- SUZ12P1 (SUZ12 pseudogene 1)
- HERC5 (HECT and RLD domain containing E3 ubiquitin protein ligase 5)
- ZNF721 (zinc finger protein 721)
- CCDC6 (coiled-coil domain containing 6)
- STIMATE (STIM activating enhancer)
- HK1 (hexokinase 1)
- ZDHHC18 (zDHHC palmitoyltransferase 18)
- SELP (selectin P)
- CDKN1A (cyclin dependent kinase inhibitor 1A)
- GMPPB (GDP-mannose pyrophosphorylase B)
- GIT1 (GIT ArfGAP 1)
- VASP (vasodilator stimulated phosphoprotein)
- GMIP (GEM interacting protein)
- IFT52 (intraflagellar transport 52)
- SLC10A1 (solute carrier family 10 member 1)
- TOPORS (TOP1 binding arginine/serine rich protein, E3 ubiquitin ligase)
- UTP11 (UTP11 small subunit processome component)
- ITGA10 (integrin subunit alpha 10)
- FAM53C (family with sequence similarity 53 member C)
- GUSBP3 (GUSB pseudogene 3)
- EXD2 (exonuclease 3'-5' domain containing 2)
- PNRC1 (proline rich nuclear receptor coactivator 1)
- TAF1A (TATA-box binding protein associated factor, RNA polymerase I subunit A)
- ABHD11 (abhydrolase domain containing 11)
- XPC (XPC complex subunit, DNA damage recognition and repair factor)
- EDEM1 (ER degradation enhancing alpha-mannosidase like protein 1)
- UNG (uracil DNA glycosylase)
- EDEM2 (ER degradation enhancing alpha-mannosidase like protein 2)
- AIRIM (AFG2 interacting ribosome maturation factor)
- IRF2BP1 (interferon regulatory factor 2 binding protein 1)
- DGCR11 (DiGeorge syndrome critical region gene 11)
- ZNF408 (zinc finger protein 408)
- FHIP2B (FHF complex subunit HOOK interacting protein 2B)
- HIRA (histone cell cycle regulator)
- CLDN15 (claudin 15)
- CPA2 (carboxypeptidase A2)
- KLRG1 (killer cell lectin like receptor G1)
- BTNL3 (butyrophilin like 3)
- ERF (ETS2 repressor factor)
- PHACTR4 (phosphatase and actin regulator 4)
- SP140L (SP140 like nuclear body protein)
- ALPK1 (alpha kinase 1)
- TUBA3C (tubulin alpha 3c)
- APEX2 (apurinic/apyrimidinic endodeoxyribonuclease 2)
- BAP1 (BRCA1 associated deubiquitinase 1)
- LSP1 (lymphocyte specific protein 1)
- DOK2 (docking protein 2)
- DCUN1D2 (defective in cullin neddylation 1 domain containing 2)
- PADI1 (peptidyl arginine deiminase 1)
- LOC202181
- SLC38A12 (solute carrier family 38 member 12)
- LONRF3 (LON peptidase N-terminal domain and ring finger 3)
- A1CF (APOBEC1 complementation factor)
- SETX (senataxin)
- CORO7 (coronin 7)
- FGL2 (fibrinogen like 2)
- LHFPL2 (LHFPL tetraspan subfamily member 2)
- KPNA4 (karyopherin subunit alpha 4)
- UBE2NL (ubiquitin conjugating enzyme E2 N like (gene/pseudogene))
- CLEC16A (C-type lectin domain containing 16A)
- CAPN1 (calpain 1)
- UBE2O (ubiquitin conjugating enzyme E2 O)
- APPL1 (adaptor protein, phosphotyrosine interacting with PH domain and leucine zipper 1)
- INO80D (INO80 complex subunit D)
- MITF (melanocyte inducing transcription factor)
- USB1 (U6 snRNA biogenesis phosphodiesterase 1)
- SS18L1 (SS18L1 subunit of BAF chromatin remodeling complex)
- RIC8A (RIC8 guanine nucleotide exchange factor A)
- FAM222B (family with sequence similarity 222 member B)
- SOX12 (SRY-box transcription factor 12)
- CLK1 (CDC like kinase 1)
- AHR (aryl hydrocarbon receptor)
- RIDA (reactive intermediate imine deaminase A)
- PMM1 (phosphomannomutase 1)
- ZNF768 (zinc finger protein 768)
- TERT (telomerase reverse transcriptase)
- GATB (glutamyl-tRNA amidotransferase subunit B)
- CEND1 (cell cycle exit and neuronal differentiation 1)
- ZNF14 (zinc finger protein 14)
- ZC3H12A (zinc finger CCCH-type containing 12A)
- BATF3 (basic leucine zipper ATF-like transcription factor 3)
- LRRK1 (leucine rich repeat kinase 1)
- ATAD2B (ATPase family AAA domain containing 2B)
- DGLUCY (D-glutamate cyclase)
- STAC (SH3 and cysteine rich domain)
- IFT20 (intraflagellar transport 20)
- FPGS (folylpolyglutamate synthase)
- TESK2 (testis associated actin remodelling kinase 2)
- BAK1 (BCL2 antagonist/killer 1)
- NEK11 (NIMA related kinase 11)
- SLC25A38 (solute carrier family 25 member 38)
- CARHSP1 (calcium regulated heat stable protein 1)
- CFL1 (cofilin 1)
- HS1BP3 (HCLS1 binding protein 3)
- SCN10A (sodium voltage-gated channel alpha subunit 10)
- MAPKBP1 (mitogen-activated protein kinase binding protein 1)
- PRRG4 (proline rich and Gla domain 4)
- ASB13 (ankyrin repeat and SOCS box containing 13)
